Organism: Homo sapiens
Source: CM4AI KOLF21J CRISPRi Gene Perturbation Atlas, Harmonizome

Up-regulated genes (263):
PGBDF, PADI6, WDFY3, VMO1, NRN1, H2AC19, VWA7, PRDX5, MEGF9, TYROBP, FAM3C, TBXA2R, SLC35G5, BCL2L12, ERVV-2, CAPN8, ABCD1, MAGEB17, AWAT1, MPP4, FPR3, MRPL16, WT1, NINJ1, SP2,
CHRNB3, EGFLAM, RGS4, ALOX15, DSPP, MZT2B, LRRC72, FBXO31, ALOXE3, NPM2, RPL4, SOSTDC1, KLRK1, MAGEA9, KCNS2, EEPD1, PSMB6, MAB21L3, CLEC2A, SLC24A4, CPS1, GFAP, COL17A1, SMIM38, BST1,
MYBPHL, ZNF556, IL40, CCM2, PTGS1, BMP5, AJM1, ABCA4, TGFBRAP1, HLA-DQA2, PTMA, QKI, BMP2, CBX8, ADORA3, USP26, DQX1, ADM5, SKA3, CD48, CDKN2D, CDYL2, TBATA, MRPL57, CD79A,
RPS27L, THUMPD2, OTUD6B, SOX1, PDE6C, PTBP2, RPS2, CHRM1, SLC48A1, PCDHGA7, GPRC6A, GPA33, MT2A, FIBIN, CTSS, TESPA1, STYXL2, CCL27, BAX, DRICH1, MCRIP1, LY9, ZNF534, ADGRA1, MMP20,
PRR29, PSMC5, CEP89, SIGLEC15, ZC3H11B, CALCA, UBA2, RNF17, FOXN4, GPR21, VEGFD, LDLRAD4, MINDY4B, TNFSF15, CCDC92, STIM2, YIPF7, LRRC40, MASP1, OR7C1, FABP1, MKNK1, TPT1, KCNA1, PCDHB13,
MAGED4, PCDHAC2, SCIN, AGTR1, PCDHGA4, FAM9C, SLC44A4, SSBP4, F9, CABP4, NACA, FIMP1, SPAG16, PATL2, MOSPD2, FOXP3, NIPAL4, CYP4Z1, CYP2J2, DCAF4L1, GNG8, RPL7, STAB1, POU2AF2, ENPP6,
IFIH1, TEX12, MS4A14, C1QTNF1, MDH1, PRPF38B, UTS2, HBE1, OLIG1, C18orf63, GOLGA8J, PLXND1, ABCA8, CCDC9B, CYP7B1, TG, ALX4, ADRB1, MS4A4E, LHX8, IRGM, SLC7A9, MT4, DDX3X, ACP6,
INSM1, DRC7, PRM1, NT5DC4, B3GNT3, HSP90AB1, KRT222, POMGNT2, TACR2, FAU, CXCR5, ANKRD30A, CCR6, SCAMP1, SAA1, ADIRF, RAB7B, CPLX4, STEAP4, GLUD2, RASL12, SFTPB, PSMA8, MYO1A, CTSD,
TCN1, ZNF444, NKPD1, NR1I3, BFSP2, SDSL, DNAJC22, ALS2, APOBEC1, HAO2, ABCG8, MEP1A, C11orf97, C10orf90, OGFR, SMCHD1, KLHL1, IL12A, SLC25A34, ACKR5, RPSA, APOA5, CABYR, SPDYE6, MORC1,
NUTM2F, FNDC1, C5orf46, GBP4, INHBB, GABARAPL2, SPINK13, HTR3B, OC90, CFAP276, PSCA, DNAJB7, FCN1, RBBP8NL, AMH, SLN, SRBD1, ZFAND2B, STAP1, OSGIN1, GOLGA6L4, FGF21, ZNF726, SERPINB5, RRAD,
UBXN10, MYCT1, BTF3L4, MGAM2, BTBD16, CFAP157, RPP14, ZNF408, SH3RF3, VSX2, HSPB2, TMEM273, MAP2

Silenced gene: HMGXB3
